# LJP009 HEPG2 24H-RAF 265-10

Organism: Homo sapiens
Source: Enrichr library LINCS L1000 Chem Pert
Set type: genes differentially expressed after treatment with a drug or compound
Resource: https://clue.io/

Up-regulated or higher (130):
FAH, PCK2, MT1M, AKR1C2, RBKS, APOC1, KYNU, ANXA4, GPM6A, PYGL, NRCAM, PDCD4, PBX1, TFF1, TPD52L1, YARS1, SNHG32, LY75, MYO10, GMDS, GAS1, KAZN, DDX3Y, OLFM4, PDZK1IP1,
GPX2, MSRA, MSRB2, PHGDH, MAGED2, WWOX, AKR1C3, PROM1, APOE, SLC3A2, NIPSNAP1, MORC4, AKR1B1, MAP1B, AOC1, GALNT12, CHMP1B, RAB4A, PLEKHB1, CHN2, RRAGD, GSTA4, CDKN2C, AGT, EPS8,
GLUD1, APOA1, CHGB, HMOX1, ASNS, NQO1, HLA-DRA, MX2, SERPINA5, ACACB, ZBTB20, CDKN1C, FTH1, TDRD7, TSPAN8, ALDOB, RPS27L, TAB2, ALDH4A1, REG1A, PLTP, PLAAT4, PLAC8, DNAJC12, VWA8,
CHRDL1, TRIM16, GSTA1, CFB, FOLR1, CPS1, FCGBP, CAPN3, UGT2B28, MTHFD2, C5, PBLD, PIK3R1, CES1, RBP4, SLC7A1, KCNJ16, AKR1C1, SPINK1, CEACAM5, PSAT1, APOD, ALDH3B1, TF, DACH1,
SLC7A11, UBL3, NUPR1, CRYAB, PTX3, ERBB2, CPVL, ANOS1, TGFBR3, SRC, NOVA1, SUCLG2, PLAAT3, OPTN, PHYH, SNAP25, FABP1, VAT1, MDK, CCNG1, PTP4A1, DEFB1, RGS1, SLC4A4, TSKU,
EIF4EBP1, SESN1, ATF4, NRIP1, PAN2

Down-regulated or lower (73):
- ADAM19 (ADAM metallopeptidase domain 19)
- ALDH1A3 (aldehyde dehydrogenase 1 family member A3)
- ANXA1 (annexin A1)
- ARHGDIB (Rho GDP dissociation inhibitor beta)
- CAV1 (caveolin 1)
- CCN1 (cellular communication network factor 1)
- CCN2 (cellular communication network factor 2)
- CCNB2 (cyclin B2)
- CD200 (CD200 molecule)
- CD24 (CD24 molecule)
- CD9 (CD9 molecule)
- CEMIP2 (cell migration inducing hyaluronidase 2)
- COL3A1 (collagen type III alpha 1 chain)
- COL6A3 (collagen type VI alpha 3 chain)
- CXCL1 (C-X-C motif chemokine ligand 1)
- DHCR24 (24-dehydrocholesterol reductase)
- DUSP6 (dual specificity phosphatase 6)
- ECT2 (epithelial cell transforming 2)
- EFEMP1 (EGF-like fibulin extracellular matrix protein 1)
- EGR1 (early growth response 1)
- EGR3 (early growth response 3)
- EREG (epiregulin)
- FABP5 (fatty acid binding protein 5)
- FAM3C (FAM3 metabolism regulating signaling molecule C)
- FASN (fatty acid synthase)
- FDFT1 (farnesyl-diphosphate farnesyltransferase 1)
- FHL2 (four and a half LIM domains 2)
- FOSL1 (FOS like 1, AP-1 transcription factor subunit)
- GAL (galanin and GMAP prepropeptide)
- GJA1 (gap junction protein alpha 1)
- HES1 (hes family bHLH transcription factor 1)
- HMGCR (3-hydroxy-3-methylglutaryl-CoA reductase)
- HMGCS1 (3-hydroxy-3-methylglutaryl-CoA synthase 1)
- HOPX (HOP homeobox)
- HSPA6 (heat shock protein family A (Hsp70) member 6)
- HSPA8 (heat shock protein family A (Hsp70) member 8)
- ICAM1 (intercellular adhesion molecule 1)
- IER3 (immediate early response 3)
- IGKC (immunoglobulin kappa constant)
- IGL (immunoglobulin lambda locus)
- KCTD12 (potassium channel tetramerization domain containing 12)
- KIT (KIT proto-oncogene, receptor tyrosine kinase)
- KPNA2 (karyopherin subunit alpha 2)
- LIF (LIF interleukin 6 family cytokine)
- MAFF (MAF bZIP transcription factor F)
- MICAL2 (microtubule associated monooxygenase, calponin and LIM domain containing 2)
- MMP2 (matrix metallopeptidase 2)
- MMP9 (matrix metallopeptidase 9)
- MS4A1 (membrane spanning 4-domains A1)
- NBL1 (NBL1, DAN family BMP antagonist)
- PDE2A (phosphodiesterase 2A)
- PHLDA2 (pleckstrin homology like domain family A member 2)
- PLXNA2 (plexin A2)
- RGS5 (regulator of G protein signaling 5)
- RRM2 (ribonucleotide reductase regulatory subunit M2)
- S100A9 (S100 calcium binding protein A9)
- SERPINE2 (serpin family E member 2)
- SFTPC (surfactant protein C)
- SHC1 (SHC adaptor protein 1)
- SPRY4 (sprouty RTK signaling antagonist 4)
- SPTAN1 (spectrin alpha, non-erythrocytic 1)
- SQLE (squalene epoxidase)
- STK17A (serine/threonine kinase 17a)
- TFRC (transferrin receptor)
- TGFBI (transforming growth factor beta induced)
- TIMP1 (TIMP metallopeptidase inhibitor 1)
- TLR4 (toll like receptor 4)
- TNC (tenascin C)
- TPSAB1 (tryptase alpha/beta 1)
- TRBC1 (T cell receptor beta constant 1)
- TRIB1 (tribbles pseudokinase 1)
- TUBB6 (tubulin beta 6 class V)
- XIST (X inactive specific transcript)
